# CPC006 RKO 6H-BRD-K25737009-40.0

Organism: Homo sapiens
Source: Enrichr library LINCS L1000 Chem Pert
Set type: genes differentially expressed after treatment with a drug or compound
Resource: https://clue.io/

Up-regulated or higher (100):
- AAGAB (alpha and gamma adaptin binding protein)
- ADCY2 (adenylate cyclase 2)
- ADH5 (alcohol dehydrogenase 5 (class III), chi polypeptide)
- ANGEL2 (angel homolog 2)
- APBB2 (amyloid beta precursor protein binding family B member 2)
- APMAP (adipocyte plasma membrane associated protein)
- APOOL (apolipoprotein O like)
- ARID1A (AT-rich interaction domain 1A)
- ASCC1 (activating signal cointegrator 1 complex subunit 1)
- ASPN (asporin)
- BAZ2A (bromodomain adjacent to zinc finger domain 2A)
- BIRC3 (baculoviral IAP repeat containing 3)
- BRD3OS (BRD3 opposite strand)
- BSPRY (B-box and SPRY domain containing)
- C1QA (complement C1q A chain)
- C1QB (complement C1q B chain)
- CAMSAP1 (calmodulin regulated spectrin associated protein 1)
- CBLL1 (Cbl proto-oncogene like 1)
- CCDC25 (coiled-coil domain containing 25)
- CCKAR (cholecystokinin A receptor)
- CCL25 (C-C motif chemokine ligand 25)
- CCNC (cyclin C)
- CCND1 (cyclin D1)
- CDC14A (cell division cycle 14A)
- CDK17 (cyclin dependent kinase 17)
- CEACAM5 (CEA cell adhesion molecule 5)
- CGA (glycoprotein hormones, alpha polypeptide)
- CHML (CHM like Rab escort protein)
- CHMP4A (charged multivesicular body protein 4A)
- CPD (carboxypeptidase D)
- CRB1 (crumbs cell polarity complex component 1)
- CRBN (cereblon)
- DICER1 (dicer 1, ribonuclease III)
- DNAJC9 (DnaJ heat shock protein family (Hsp40) member C9)
- DTL (denticleless E3 ubiquitin protein ligase adapter)
- DTNA (dystrobrevin alpha)
- DYNC1LI2 (dynein cytoplasmic 1 light intermediate chain 2)
- EIF3D (eukaryotic translation initiation factor 3 subunit D)
- ERG (ETS transcription factor ERG)
- FAM131B (family with sequence similarity 131 member B)
- FAM182B (family with sequence similarity 182 member B)
- FBXO21 (F-box protein 21)
- FNDC3A (fibronectin type III domain containing 3A)
- GABRB3 (gamma-aminobutyric acid type A receptor subunit beta3)
- GGCX (gamma-glutamyl carboxylase)
- GNA15 (G protein subunit alpha 15)
- GNRHR (gonadotropin releasing hormone receptor)
- GTF2H2B (general transcription factor IIH subunit 2B (pseudogene))
- HAVCR1 (hepatitis A virus cellular receptor 1)
- HEATR1 (HEAT repeat containing 1)
- HMBS (hydroxymethylbilane synthase)
- HSD17B11 (hydroxysteroid 17-beta dehydrogenase 11)
- HSPH1 (heat shock protein family H (Hsp110) member 1)
- HUS1 (HUS1 checkpoint clamp component)
- IGSF9B (immunoglobulin superfamily member 9B)
- INF2 (inverted formin 2)
- ING1 (inhibitor of growth family member 1)
- ISYNA1 (inositol-3-phosphate synthase 1)
- JUN (Jun proto-oncogene, AP-1 transcription factor subunit)
- KIF15 (kinesin family member 15)
- KIF5B (kinesin family member 5B)
- KRT12 (keratin 12)
- KRT5 (keratin 5)
- LOXL3 (lysyl oxidase like 3)
- MAN2B1 (mannosidase alpha class 2B member 1)
- MOG (myelin oligodendrocyte glycoprotein)
- MPC2 (mitochondrial pyruvate carrier 2)
- MTCL1 (microtubule crosslinking factor 1)
- NFIL3 (nuclear factor, interleukin 3 regulated)
- NMT1 (N-myristoyltransferase 1)
- NPAS2 (neuronal PAS domain protein 2)
- NQO2 (N-ribosyldihydronicotinamide:quinone dehydrogenase 2)
- NR0B1 (nuclear receptor subfamily 0 group B member 1)
- NR0B2 (nuclear receptor subfamily 0 group B member 2)
- NRP2 (neuropilin 2)
- OTUB1 (OTU deubiquitinase, ubiquitin aldehyde binding 1)
- P2RY13 (purinergic receptor P2Y13)
- PHGDH (phosphoglycerate dehydrogenase)
- PKIG (cAMP-dependent protein kinase inhibitor gamma)
- PLCE1 (phospholipase C epsilon 1)
- PLSCR2 (phospholipid scramblase 2)
- POU4F2 (POU class 4 homeobox 2)
- PPIA (peptidylprolyl isomerase A)
- PPP1R14B (protein phosphatase 1 regulatory inhibitor subunit 14B)
- PSIP1 (PC4 and SRSF1 interacting protein 1)
- PTK2B (protein tyrosine kinase 2 beta)
- PTMA (prothymosin alpha)
- PYGL (glycogen phosphorylase L)
- RACK1 (receptor for activated C kinase 1)
- RITA1 (RBPJ interacting and tubulin associated 1)
- RTN3 (reticulon 3)
- SCYL3 (SCY1 like pseudokinase 3)
- TACC2 (transforming acidic coiled-coil containing protein 2)
- TAX1BP1 (Tax1 binding protein 1)
- TBC1D1 (TBC1 domain family member 1)
- TGM3 (transglutaminase 3)
- TNFSF13 (TNF superfamily member 13)
- WASHC3 (WASH complex subunit 3)
- ZNF33B (zinc finger protein 33B)
- ZNF443 (zinc finger protein 443)

Down-regulated or lower (67):
ACOT7 ACTC1 ADCY9 ADGRE5 ALDH9A1 ALDOA AMDHD2 AMZ2 ANAPC5 APLNR ARF6 ARPC2 ASGR2 B3GALT2 BCOR BIN1 BPIFA1 BRCA2 BTF3P11 CBFA2T2 CCDC40 CCL5 CD63 CDC45 CHN2
CLEC1B CLUL1 CNOT6 COPS7B CPNE6 CTAG2 DBH DKK3 DMPK DNAH3 DNAJB1 DSG2 EAF2 EGFR EIF3H EPHA3 ESR1 ESRRA ESS2 FAM13A FKBP4 FTSJ1 FXYD5 GGA1 HRH3
HS3ST1 HTATSF1 ITIH4 KCNJ16 KCNQ1 KDELR2 KNOP1 MPZL1 PLEKHH3 RASA1 STAT3 TBPL1 TPI1 ZNF839 ZNF84 ZP2 ZSCAN12
